Silenced gene: HIGD1A
Species: Homo sapiens
Database: CM4AI KOLF21J CRISPRi Gene Perturbation Atlas, Harmonizome

Up-regulated genes (214):
ABCA4, ABCC4, ADAMTS20, ADGB, ADGRF5, AIPL1, AKIRIN1, AKR1B15, ANKS4B, AOX1, APLN, APOA2, ARHGAP20, ARHGEF2, ARID3B, ASB5, ATP4B, ATP6V0A2, ATP6V1A, BAIAP2, BRMS1L, BTBD10, BTLA, C19orf44, C20orf204,
C9orf50, CAPN9, CASQ2, CCDC40, CCNA1, CD160, CD274, CD74, CD79A, CDKN2C, CELA2A, CHRD, CHRDL2, CHRNB2, CPSF4, CRYGB, CSF1R, CSPG5, CTAGE9, CTC1, CYP3A4, DAO, DLL1, DNAH12, DNAH5,
DNAH8, DNAJB13, DOK7, DRC7, DYNAP, EBF2, EDN1, FABP9, FAM153A, FAM180B, FAM3D, FANCA, FANCD2, FCMR, FGF17, FNDC8, FNIP1, FUT6, GABRA1, GARIN6, GINM1, GLIS1, GLT6D1, GNAT3, GOLGA8Q,
GPD1, GPR78, GPR83, GSTT2B, GYPB, GZMM, H2AC1, HCN2, HOGA1, HSF4, IFIT2, IFNL4, IHH, IL1RAP, IMPG2, INSRR, ITGBL1, ITIH2, KAT6A, KLF14, KLK2, LAMTOR5, LHPP, LMX1B, LOC114841035,
LPA, LRTM2, LY96, MAN1A2, MANEAL, MATN1, MB, MED26, MEIKIN, MSGN1, MUC20, MXI1, MYBPC1, MYOM2, MYSM1, MYZAP, NAGLU, NAT16, NCOR2, NLK, NUGGC, OR52K2, OR56B1, OR5V1, OR8D4,
PAG1, PCDHA13, PCDHAC1, PCDHAC2, PCDHB9, PCDHGA4, PCDHGB3, PDC, PITX2, PKD2L1, PMP2, PON1, PPP1R3G, PRG4, PROC, PRSS21, PSD2, PTPRQ, RAB41, RAD51AP2, RASA4, RCAN2, REELD1, RIMS4, RNF224,
ROM1, RTKN, RTP1, RXRB, S100A5, SAMD5, SART1, SCGB1D2, SCRT2, SFN, SH3RF3, SH3TC2, SHTN1, SKOR1, SLC13A2, SLC22A16, SLC25A2, SLC39A5, SLC40A1, SLC44A5, SLC46A2, SLC51A, SLC5A8, SLC7A4, SNX10,
SPINK14, SPRR2E, TAGAP, TBC1D28, TBX20, TGFBR3, TMEM176A, TMEM255A, TMEM9, TOMM22, TRA2A, TRAF3IP3, TRIP12, TRPC7, TRPV6, TSPAN19, TSPAN8, TTPA, TUBB6, UBA7, UBE2N, UNCX, USF2, VMA12, VSIR,
VSX2, VTCN1, WASF1, WDR87, WHAMM, WIPI2, XPNPEP2, YIPF7, ZDHHC20, ZDHHC7, ZFP42, ZNF208, ZNF446, ZNF503
